Set: Trametinib_HepG2/C3A
Species: Homo sapiens
Database: Harmonizome dataset Tahoe Therapeutics Tahoe 100M Perturbation Atlas
Description: Trametinib perturbation in HepG2/C3A cell line (Tahoe Therapeutics)
Set type: drug perturbation
Association: gene-drug perturbation associations by differential expression of gene following drug perturbation
Measurement: gene expression by RNA-seq

Increased expression (100):
C3 FN1 CFB LRMDA TF APOB DSPP LMCD1 EEF2 MYH9 RPL3 SAMD4A FGA ZMIZ1 MAP4K4 SCD SMAD3 MBNL3 EFNA1 GPC3 DHRS2 ECE1 VCL PTP4A1 ANKRD1
TNFSF14 ABCA5 RNF213 ORM1 FLNB RPS27A DHRS3 ZBTB20 SMYD3 RAD51B UBC CHST15 JAK1 PEG10 ALPK2 RPS12 VIL1 GSE1 FGG A2M PDLIM5 TMEM51 CALD1 CMIP WDPCP
CLEC16A LDLRAD4 JUN MRTFA PTPRK NPNT TGFBI RAB11FIP3 GBE1 ENKUR HNRNPH1 CTNND1 EEF1A1 RPL37A INHBE MSI2 SDC2 AFDN VEGFA DNAH17 SLC2A14 IMMP2L KRT8 SERPINA3 FGB
SLC1A2 CALR SDC4 FBXO17 FABP1 TNFAIP3 PLEKHA7 HDLBP RPS17 EIF4B TNS1 PTPRF TNS3 NPM1 FLNA CYP19A1 RPL23 NFE2L1 ARHGEF10L TBC1D22A CEP250 IGF2 TPM1 FAM107B PARP14

Decreased expression (100):
SERPINA1 ERRFI1 SLC38A2 AKAP12 DCBLD2 FBF1 MAML2 SERPINE1 EHBP1 GMDS FNDC3B ITGA2 ELL2 TIMP1 FRMD5 VPS54 TFPI TM4SF1 CCL20 MT2A HMGA1 RPLP0 FMNL2 RPS6 TPT1
ACSL4 APOA2 EML4 IGF2BP2 TMEM123 GAPDH AHSG SESTD1 PRAG1 ATP1A4 PDIA3 RPS6KA3 PABPC1 FAM135A MAGI2 HSP90B1 PTBP3 MALT1 MARCKS GOLGA4 MBNL2 TRIO SLC38A1 HSP90AA1 INSIG2
TOP1 STAU1 ASPH SLC6A14 MAP4K3 PERP TAX1BP1 PARD3 ZMYND8 ASAP2 SPATS2L RAI14 GLS2 LYZ TBC1D8 ARHGAP12 WDFY2 RASGRF2 ARID4B PPP2R5E MAN1A1 H1-0 EXT1 RNF19A USP34
WDR45B PSME4 RPL35A RICTOR RDX P4HA1 SEC31A RBM25 DENND4A LMAN1 YWHAZ FNDC3A RPL27A PLIN2 ERO1A HSPD1 EGR1 FTL EPAS1 UBA6 DOCK4 ADAM9 ARL5B NPAS2 OSBPL10
